Organism: Homo sapiens
Source: Enrichr library LINCS L1000 Chem Pert Consensus Sigs
Set type: genes differentially expressed after treatment with a drug or compound
Resource: https://maayanlab.cloud/sigcom-lincs/#/Download

Up-regulated or higher (249):
MAF, FUCA1, IFT57, COBL, SCPEP1, BCAP31, ALOX15B, S100A9, CD14, PRDX2, CALD1, POLR2L, MAP2K1, PTGER4, ACOT7, SLC25A14, NOSIP, CLDN7, AOX1, PLA2G2A, REG3A, REG1A, ZDHHC13, NLRP2, GOLGA7,
SATB2, TMEM158, POLR2I, AQP3, DLD, SPTSSA, RNF128, TSPAN4, NVL, COL4A5, CLU, TAX1BP1, FOXO4, SCML1, GCDH, CFD, VGF, ADAMDEC1, CYFIP2, ACP5, PRAME, MMP9, POLR3K, HDAC1, ADIPOR1,
EPHA3, CD3D, CCNE1, TIPARP, LTA4H, CHST15, ZDHHC11, SNAP23, PROCR, CDKN1C, OAT, MAGEA3, S100A8, GNA11, CSGALNACT1, TNNT1, NEBL, MICAL2, CKM, SLN, TFPI2, SST, ALDH1A2, CRK, CDK1,
PMEL, HMG20B, MYCBP, REXO2, CDK5, TACSTD2, RAB5IF, CLDN4, CXCL14, SERPINI1, CDR2, PNP, SERPINB9, ATP1A1, LXN, STUB1, TBPL1, CLGN, ITM2A, TMOD1, APOA1, MCUB, PHACTR2, CEACAM1, GMCL1,
NPY, MAGEA12, PTTG1, DKK3, NFE2L3, TFPI, PFKM, SDCBP, GNG11, SNCA, SLC25A4, MXRA7, KRT81, PTPRM, RAI2, GPX3, CYB5R1, FGF13, IER3, FKBP1B, FAM3C, ZNF331, ADCY9, ALAS2, ITPR3,
PCDH9, IFI27, FABP6, CAV2, EPB41L2, ZDHHC6, RASGRP1, CLINT1, CXCL12, MET, SORBS2, PLAT, CCL20, KIF5C, TLR4, FCGBP, KLK3, RPA1, MAGEA6, CDHR1, EMC3, PLD3, BLVRB, RGS4, SLC1A1,
IL11, STC1, STX1A, G3BP1, MLF1, POLR1D, RAI14, TPPP3, GATA3, TSPAN13, TATDN2, PDPK1, AMIGO2, RIMS3, APLP2, RAD9A, GDF15, PPP3CA, XK, PSMD6, TGFA, MXI1, TNNC2, UCHL3, PCSK1,
AAMDC, FABP1, QPCT, FOLR2, OSTM1, GLRX, TNC, MT1E, SVIL, ANPEP, LGMN, SLC26A3, WASHC4, SYT1, TPSAB1, SDHD, NELL2, HPCAL1, OLFM4, CCND3, EIF5A, PRKAR2B, STK26, RUBCNL, CXCL1,
APOB, CDS1, ATP1B1, CXADR, ARHGAP29, TGFBI, GNG12, PDZK1IP1, SKAP2, UFM1, SCG2, TSPAN6, COG5, AHSP, BSG, AKAP12, PLA2G15, VAMP7, COX6B1, PDP1, ST3GAL5, CETN2, FZD6, MAST3, GALC,
CD2AP, LDOC1, ATP6V1D, AZGP1, TUFT1, CST6, NPEPL1, TUBA4A, PRKACB, CLDN3, C3, GPD1L, NRGN, MAGEB2, DUSP5, FHL1, CREG1, AKR1B1, GLS, NMU, F2RL1, MPZL1, TGFB1, SRGN

Down-regulated or lower (247):
CTSK, ZNF532, PARP2, GNLY, ADAT1, NFKBIA, GSAP, ENTPD1, HOXB6, ETV1, ANKRD10, TJP2, ACAT2, NCK1, ALCAM, ZHX2, MSLN, RGS1, KHNYN, MTA1, NACC2, DAPK1, RBM5, GNA13, PSMD7,
ELN, CASP4, GSTT1, FTH1, PATZ1, GPR107, GPX7, SLAMF7, GAS2, CHST3, ABCC4, SREK1, BCAT1, HIP1, ZSCAN18, PFN2, COL9A2, ECPAS, MDK, MRPS16, CIT, SLC7A1, WSB1, SORL1, PRR16,
TANK, NSMAF, SMCO4, TMEM97, GABPB1, MAPK1IP1L, TUBB6, FASN, SPATA20, DDIT4, OBSL1, SULF1, COL4A2, CLEC2D, NOL3, AKR1C1, PRELP, TSC22D3, BAD, RABEP2, CTNND1, AKR1C2, CELF2, PLA1A, TLK1,
DKK1, MCM2, PIR, MCM5, MTHFD2, EXOSC8, TLK2, PIK3C2B, CXCL8, SNRNP70, NYNRIN, ELOVL1, VTCN1, GPX2, PUF60, UGT8, CALCA, MGLL, PMF1, MCF2L, BAALC, HACD1, APOBEC3B, FEN1, GOLT1B,
GATAD1, RAD23B, MRPS27, SCD, ALDH1A1, TTC39A, DOCK10, TP53, CDK2AP1, FOXM1, SLC2A1, COL9A3, ARHGAP22, MZT2A, CPT1A, PLK1, SFRP4, NUP62, MEIS1, S100P, TSPAN8, PON2, CALB1, GPR183, ASCL1,
AQP9, QPRT, ST18, SMARCA4, ENPP2, DNAJB2, HOPX, KEAP1, EIF5, KLF6, LMNB1, EBP, SYT11, CRTC3, PPIF, CABYR, FBN2, UBE2E3, ATF5, MACF1, BHLHE41, AGA, PLLP, PPDPF, TYMS,
SLC4A4, POSTN, FSCN1, SNTB1, SCRN1, RCN1, OGFOD3, EXOSC10, ALDH5A1, NBN, ZFAND5, TNS3, XYLT1, SLC7A11, FADS1, SF1, SF3A2, PFKL, MAGED2, SPAG7, NFKBIB, HSPA6, FZD2, DYNC1H1, TMT1A,
COPZ2, NCOA6, DTX4, HNRNPUL1, PPP2R3C, WAC, GNPDA1, NCOR2, PACS2, BGN, ADGRE5, P4HTM, ATN1, XBP1, ARHGEF2, MAGED1, GAB2, TP53I3, NIT2, IL1R1, PHGDH, STK10, SLC20A1, BEX1, MSMB,
HOXC10, DUSP3, SENP6, PGLS, PFKP, GZMB, IRAK1, FAM193A, DDHD2, BATF3, SH3TC1, ZMYND8, MSL2, CYTIP, SUMO3, SQLE, LBP, KAT6B, HOXC6, ITGBL1, KAT7, DMTF1, FNBP1, DGLUCY, COL3A1,
ZNF512B, PMP2, TBL1XR1, RBM34, PLAAT3, YWHAH, IGF2BP2, ST7, PTPRZ1, COMMD4, HTR2B, SHMT2, DUSP4, EGR2, TMED3, SUV39H1, PDZK1, TMEM87A, PRC1, MFAP2, ANP32B, ERBB2

Set: BG-1004
